Set: Prestwick-1082-7027
Species: Homo sapiens
Database: Harmonizome dataset CMAP Signatures of Differentially Expressed Genes for Small Molecules
Set type: small molecule perturbation
Association: gene-small molecule associations by differential expression of gene following small molecule perturbation
Measurement: gene expression by microarray

Increased expression (100):
ADGRE5, AKR1C2, APP, ARTN, ASPH, ATP7A, BCL2L11, BMP2K, BMP7, C2orf68, CASD1, CASP2, CBX8, CCDC121, CCDC198, CLEC11A, CNNM2, CTNNBIP1, DNAJB12, DNAJC28, DTNA, DTX2P1-UPK3BP1-PMS2P11, EHBP1L1, ETV6, FAM30A,
FBXL15, FBXO11, FKBP10, FRK, FZD7, GLUD2, GOSR1, H2BC4, HMGCS1, HMOX1, IKBKB, IL17RA, IPO8, IRS2, JRK, KRIT1, LGALS2, LIG3, LRRFIP2, LYRM9, MCM3AP, MECR, MEGF9, MEIS2, MFHAS1,
MIR9-1HG, MSMB, MTERF4, NAA80, NDE1, NF1, NF2, NFKB2, NPHS2, NPY5R, OTUB2, PCDHB13, PCM1, PDGFA, PLEKHM1, PLK4, PMAIP1, PRKAR2A, RAB36, RAB6A, RABGAP1L, RAC2, RNASEL, RNF19B, RRBP1,
S100A6, SASH1, SCAPER, SCHIP1, SLC16A3, SLC30A5, SLC7A11, SMARCA4, SOX9, SPAM1, ST3GAL5, STBD1, TAF15, TFPI, TLR5, TTC23, USB1, USP27X, WHRN, WWTR1, ZBED1, ZBTB7A, ZNF557, ZNF79, ZSCAN32

Decreased expression (99):
AAAS, ABHD14A, ABHD17B, ABTB2, ACTR8, ANKZF1, AP1S1, APH1A, BAX, BCL11B, BCORL1, BTF3P12, C3orf52, CAPN5, CARS2, CCDC170, CCNO, CENPT, CHKB, CLN6, CNNM4, CUEDC1, DNAJB2, EDC4, EPB41L5,
ERCC5, ERMAP, EVPL, EXTL2, EYA2, FAM53B, FBXO46, FURIN, GBF1, GLB1L2, GNL3LP1, GRINA, GTF2A1, GTF3C5, H2AC14, H4C11, HTT, IFT140, IFT22, IMPDH1, INCENP, INF2, IRF2BP1, IRF9, KIZ,
LOC390998, LRP3, LRP5, LY6D, LYPD1, MAPK12, MBOAT2, MBTD1, MTA2, MTHFSD, MXD3, MYO1F, NBEAL2, NKAIN1, NRGN, NSD1, OLFML3, PBLD, PCDHA6, PIP5K1C, PPP3R1, PRR14L, PTPRG, PTPRU, RANGRF,
REM1, REPS2, RFTN1, RGS17, RNF126P1, RNFT2, RPRM, SLC38A12, SNAI2, SREBF1, STAG3L4, TIGD6, TMC5, TMEM121, TTLL1, TUBA3C, UBQLN4, UGGT2, USP36, VEGFC, VPS39, VWA1, ZNF106, ZNF266
